# PAPSS1

Organism: Homo sapiens
Source: Harmonizome dataset LINCS L1000 CMAP CRISPR Knockout Consensus Signatures
Set type: gene perturbation
Association: gene-gene associations by differential expression of gene A following perturbation of gene B
Measurement: gene expression by L1000 assay

3'-phosphoadenosine 5'-phosphosulfate synthase 1. Three-prime-phosphoadenosine 5-prime-phosphosulfate (PAPS) is the sulfate donor cosubstrate for all sulfotransferase (SULT) enzymes (Xu et al., 2000 [PubMed 10679223]). SULTs catalyze the sulfate conjugation of many endogenous and exogenous compounds, including drugs and other xenobiotics. In humans, PAPS is synthesized from adenosine 5-prime triphosphate (ATP) and inorganic sulfate by 2 isoforms, PAPSS1 and PAPSS2 (MIM 603005).[supplied by OMIM, Mar 2008] (NCBI Entrez Gene Database, 9061)

Increased expression (249):
KLK10 S100A8 RGS4 S100A9 ZNF395 MEIS2 TCN1 PODXL XIC ALDH1A3 KLK11 GAS1 DKK1 SPRR3 BHLHE41 GATA6 PI3 KCTD12 PLAT CHST15 IFI16 CANX SLPI CEACAM6 FABP4
DLK1 DPYD TRIM29 GPRC5A CSTA B4GALT5 KLK6 KLK7 LCN2 PRKCA CLEC2B ITGA6 WT1 SMC1A S100A12 CRISP3 KRT13 SERPINB2 MUC16 IGFBP6 PITX3 TFAP2C ENC1 PEG3 TRIB2
KLK8 RARRES1 SERPINB5 AKAP12 IL1RN NIBAN1 NELL1 PKP2 TLR4 RDX DPYSL3 SYNM EMX2 SERPINB3 GBP2 PDZD2 ANO1 MARCKS ELANE EHF RAB11FIP1 ZNF185 MSLN ANXA3 PALMD
GABRP KRT23 CLIC5 KIF14 AHCYL1 ALDH7A1 TPM2 PPP1R3C RRAGD TSPAN8 DDX21 MMP12 CDH11 UPK1B ABLIM1 FGFBP1 PLK2 KCNN4 AHNAK2 SLC16A1 LYPD1 CCDC6 PDP1 S100A7 HEATR1
FOXN3 AZIN1 GBP1 CXCL11 PSCA CXCL10 EMP1 RIPK4 DOK5 PLPP2 HOXA5 ADAM10 EPHA2 ETS2 SVIL MYB ZFPM2 RPIA KCNJ2 TWIST1 ITGB2 TOR4A KLF5 IVNS1ABP MEIS1
SIRPA SST CALD1 HIPK1 COL10A1 PAPSS2 BIK SHB AXL TRAM1 KRT5 CYP4B1 ALDH5A1 TMPRSS11D EXOC5 PRNP GASK1B CILP IRS2 DNAJB6 RGL1 RPS6KA2 HACD3 COL3A1 DEFA4
LAPTM4B LAIR1 NUDT21 GAB2 GRB7 NDC1 USP6NL KLF2 CCN2 SNAI2 SFRP4 MAGEA3 CD14 CCNB1 SMARCC1 CNN3 MN1 MOCOS CAV2 DPYSL2 IGF2BP2 GUCY2C HIPK3 NR2F1 UBA6
S100A2 KRT17 DHRS3 ASAP1 SLC25A37 TMOD3 DSG3 COL5A1 PJA2 ZMIZ1 MAOB CLIP1 PHLDA1 CBFB F2RL1 SERPINB4 ME2 ADM EDEM3 WLS TAGLN SERPINB1 KLK13 ADORA2B BMAL2
HTRA1 EGLN1 AEBP1 MPO ITSN1 KRT14 CSDE1 CAST PRKDC CEP55 HLX S100P NACC2 LOXL2 SLC9A6 FBN1 PDE4B SCARB2 WWC1 ATP2A2 PXDN BPI FERMT1 PRRX1 ADCY7
KRT6A SPRR1B IGF2BP3 ID4 APOL6 ZNF217 DLD SPIN1 JRKL ALCAM SET MYOF CLTB ALOX5AP MUC4 WWTR1 AHNAK ST6GALNAC5 FMO2 B4GALT4 PRTN3 UBE2L6 GNAQ UCHL5

Decreased expression (250):
RPS4Y1, TXNDC9, EIF1AY, DNAJC12, GRIA2, CST3, AKR1C3, DMTF1, KDM5D, CADM1, MT1F, IFI6, CCL19, ISG15, TCIM, TMSB15A, PWP1, KCNJ16, MAOA, TRAF4, QPCT, CTSC, TSPAN13, ABAT, IRF7,
FKBP11, ST18, MT1E, IL17RB, ARG2, H2BC12, SELENOP, ABCB1, MT1G, CD320, PKIG, PIN1, SNAP25, POLR2L, PFN1, PGLS, BUD31, TNC, CTH, SLC3A1, RGS3, MXD4, HGD, NEFH, NEDD9,
PCP4, CLEC3B, SCAND1, CRIP1, TENM1, COL9A3, AKR1C1, GRB14, XYLT1, CRYM, BPHL, SMPDL3A, ZMYM2, IGFBP5, ALDH2, TUBB2A, PLPPR1, CYBA, GNAS, SGCG, ECE1, GRN, HTATIP2, MGP, SNHG32,
S100B, LMO3, RABAC1, CXCL14, ADCY1, CRYL1, UBL3, H2AC6, RALY, H2AC25, SPTSSA, DDX3Y, TNIP1, RHOB, CLDN5, LRRN3, RGS16, SNCA, SCUBE2, CCR7, SERF2, PRKCZ, BTF3P11, LBH, S100A13,
LUM, STAMBP, SYNGR2, SERPINI1, CYFIP2, CXCL2, BCL7B, RTN2, FABP1, SELENBP1, CLIC2, PON2, NPY1R, MT1M, C4BPA, SDF4, TGFBI, IFT20, RPS5, ASPSCR1, SALL1, RABEP2, RNF128, COMMD8, CEP15,
MICU2, MPG, APMAP, DIO1, COPE, GPX3, PAFAH1B3, BCHE, ZNHIT1, MRPL57, AOC1, SLC25A13, ZIC1, SEMA4C, DUSP2, CYB5A, CD151, EFNA1, YIF1A, ADK, AKR1C2, UGP2, PDCD10, FUCA1, PINK1,
POLR1D, CCNG2, LYRM4, CHN2, RNF167, CACNA1D, VEGFA, GSTT1, ATP5F1E, NKX2-1, NEU1, GSTM3, ELOVL4, TRIM2, SLC67A1, PLPP1, AP2S1, NARF, NAPA, EIF4E2, GLB1, SLC1A1, ERP29, ADGRF5, PPP1CA,
S100A11, ATP8A1, CDC42, P2RY14, ASMTL, MT1H, ATOX1, DUSP3, FAM162A, IFI30, BCAS1, TP53TG1, DEGS1, SH3GL2, DCPS, MAEA, LOC283683, MT1HL1, NPIPB3, GAK, RETREG1, MAP2K6, NDUFB11, S100A4, RPS27L,
CHI3L2, ADSL, TECR, C2CD5, NFE2L2, HLA-DRA, LY75, ENO1, NBEA, TSPO, AURKAIP1, COBLL1, KCNN2, IL6, COL4A3, NR2F6, GAPDH, GORASP2, ANXA6, KYNU, GET3, VAMP8, LEFTY1, CCNB1IP1, BRD4,
DEPTOR, AGR2, ARID5A, PDE4D, THSD7A, COX5B, AGTR1, CANT1, SORBS2, RSRP1, PDCD4, SEZ6L2, SLC4A4, DACH1, CHKB, ETNK1, ACOX2, DHDDS, NT5C3A, EVL, ACKR3, DNPEP, DYNLT3, NSUN5, GRIK2

Link: https://ncbi.nlm.nih.gov/gene/9061
